Organism: Homo sapiens
Source: CM4AI KOLF21J CRISPRi Gene Perturbation Atlas, Harmonizome

Up-regulated genes (210):
EBF2, ARHGAP20, PJA1, PAGE2B, LRRN4CL, OIT3, STPG3, CCDC83, MUC13, MAG, ZC3H12D, SERPINB3, PSAPL1, GP1BB, KDM2A, ULK1, S100A9, CRHBP, ZC2HC1B, IBSP, C1QTNF9B, UGT2A1, PTPRC, CHRFAM7A, TMPRSS12,
CYS1, SAE1, ANKRD53, VSTM2B, WNT8B, MYOCOS, ZAR1, SCGB3A1, C4BPA, GNG14, OR52P1, ITGB7, ZNF200, DEFB108B, MRPS11, FCER2, TACSTD2, DMRT1, MC4R, SALL3, GSTA4, RHAG, TRAK2, IRF5, ELOA2,
LYVE1, CREBL2, CTNNAL1, NOG, BEST3, H3C3, SLC36A2, FOXN4, ST6GALNAC2, TMEM63C, SPINK7, SRL, SLC22A16, OR8A1, TMEM275, GPR52, HNF1A, SOCS2, LEUTX, SPRN, F7, IL17REL, LRRC31, CYP4B1, USHBP1,
PCDHGB3, NPHP1, FAM117A, EML5, DLX6, HTR3C, ZNF728, SAMD9, ACTN3, POU4F1, LRRC74A, TMEM132C, CEP68, AGR3, SS18L1, IL1R1, UTS2, CEACAM8, NOX1, SMIM35, OR10A5, ADAD2, MAGEA12, MARCHF1, CMAS,
ABCB10, POLR3A, NLRP6, GASK1B, CPA5, VPS4B, MYOT, CD8A, SRGN, OR14A2, CFAP45, MAS1, CD209, TMEM191B, VWA3B, NXPE4, TNFSF15, GJB1, CLEC18C, DLX3, PLCL1, SCGN, KLHL41, TPBGL, SPATA22,
RNF19A, TMEM100, CTSS, SLC5A7, FOXL1, PCDHGA3, LILRB3, OR4N2, CSF3R, ORM2, CORO1A, APOH, SEC63, DAPP1, PLA2G5, GPR62, MAP1LC3C, SCGB1A1, CARD9, ANXA8, MRGPRX3, PGC, MAP2K2, TRIM67, GNPTAB,
SPMIP2, HERPUD2, DYNAP, PRH2, C21orf140, FGB, ZMYND10, GPR17, CPLX3, DORIP1, LILRA6, RALYL, KCNV1, ZNF835, MMP12, CDH5, CEACAM16, FOXG1, GABRA4, CD3G, SIGLEC7, GCSAM, XAGE3, CHRDL2, OR2B11,
LRRIQ4, ASCL2, PLPP1, PLEKHH2, SMIM34, HEPACAM, TMPRSS15, SEC14L4, RPN1, GPRASP3, INO80, STMN4, IL36R, SSTR5, CERCAM, FOXD3, MCCD1, GIMAP4, FST, TBC1D28, SLC28A3, C11orf87, SLC22A7, AKT2, TCN1,
SLC9A2, CPED1, NEURL3, LINGO4, NEUROD4, CABP5, HOXC4, SPINK9, TIGIT, ZAP70

Silenced gene: DCTPP1
